# CRCGN014_HEPG2_24H:A09

Organism: Homo sapiens
Source: Harmonizome dataset Carcinogenome Chemical Perturbation Carcinogenicity Signatures
Set type: small molecule perturbation
Association: gene-small molecule perturbation associations by differential expression of gene following small molecule perturbation
Measurement: gene expression by L1000 assay

cimetidine 39.6 um perturbation at 24 h in HEPG2 (Carcinogenome)

Increased expression (23):
- MAP7 (microtubule associated protein 7)
- DYRK3 (dual specificity tyrosine phosphorylation regulated kinase 3)
- PRR15L (proline rich 15 like)
- DYNLT3 (dynein light chain Tctex-type 3)
- GPATCH8 (G-patch domain containing 8)
- ABCC5 (ATP binding cassette subfamily C member 5)
- CBR3 (carbonyl reductase 3)
- PNKP (polynucleotide kinase 3'-phosphatase)
- P4HTM (prolyl 4-hydroxylase, transmembrane)
- DENND2D (DENN domain containing 2D)
- EPHA3 (EPH receptor A3)
- INPP4B (inositol polyphosphate-4-phosphatase type II B)
- SYNE2 (spectrin repeat containing nuclear envelope protein 2)
- GATA3 (GATA binding protein 3)
- UBQLN2 (ubiquilin 2)
- GNAI1 (G protein subunit alpha i1)
- BACE2 (beta-secretase 2)
- VAV3 (vav guanine nucleotide exchange factor 3)
- CXCR4 (C-X-C motif chemokine receptor 4)
- NOSIP (nitric oxide synthase interacting protein)
- CCL2 (C-C motif chemokine ligand 2)
- PPIC (peptidylprolyl isomerase C)
- PPP1R13B (protein phosphatase 1 regulatory subunit 13B)

Decreased expression (22):
- LDHD (lactate dehydrogenase D)
- PCNA (proliferating cell nuclear antigen)
- ST6GALNAC2 (ST6 N-acetylgalactosaminide alpha-2,6-sialyltransferase 2)
- SCAND1 (SCAN domain containing 1)
- ITGAE (integrin subunit alpha E)
- ZDHHC6 (zDHHC palmitoyltransferase 6)
- ADI1 (acireductone dioxygenase 1)
- TRIB3 (tribbles pseudokinase 3)
- UBE3C (ubiquitin protein ligase E3C)
- TWF2 (twinfilin actin binding protein 2)
- CCNB2 (cyclin B2)
- CASP7 (caspase 7)
- HACD3 (3-hydroxyacyl-CoA dehydratase 3)
- KDM3A (lysine demethylase 3A)
- TLR4 (toll like receptor 4)
- HYOU1 (hypoxia up-regulated 1)
- RAI14 (retinoic acid induced 14)
- G3BP1 (G3BP stress granule assembly factor 1)
- PDHX (pyruvate dehydrogenase complex component X)
- CDC20 (cell division cycle 20)
- ADORA2B (adenosine A2b receptor)
- ZMIZ1 (zinc finger MIZ-type containing 1)
